BRD-A18497530_EI-293_HA1E_6.0_h_10.0_um
Homo sapiens, Harmonizome dataset LINCS L1000 CMAP Signatures of Differentially Expressed Genes for Small Molecules

Set type: small molecule perturbation
Association: gene-small molecule associations by differential expression of gene following small molecule perturbation
Measurement: gene expression by L1000 assay

Increased expression (82):
- 1060P11.3
- ADIRF (adipogenesis regulatory factor)
- AGTR1 (angiotensin II receptor type 1)
- ASS1 (argininosuccinate synthase 1)
- BCL11A (BCL11 transcription factor A)
- BHLHE41 (basic helix-loop-helix family member e41)
- BLNK (B cell linker)
- CAV1 (caveolin 1)
- CAV2 (caveolin 2)
- CCND1 (cyclin D1)
- CFB (complement factor B)
- CFD (complement factor D)
- CHI3L1 (chitinase 3 like 1)
- CLU (clusterin)
- COL1A2 (collagen type I alpha 2 chain)
- COL3A1 (collagen type III alpha 1 chain)
- COL6A3 (collagen type VI alpha 3 chain)
- COXFA4L2 (cytochrome c oxidase hypoxia associated subunit FA4L2)
- CRABP2 (cellular retinoic acid binding protein 2)
- CSTA (cystatin A)
- CYP26B1 (cytochrome P450 family 26 subfamily B member 1)
- CYP4B1 (cytochrome P450 family 4 subfamily B member 1)
- DCN (decorin)
- DHCR24 (24-dehydrocholesterol reductase)
- DSP (desmoplakin)
- EDNRA (endothelin receptor type A)
- EGFL6 (EGF like domain multiple 6)
- EIF5A (eukaryotic translation initiation factor 5A)
- EPAS1 (endothelial PAS domain protein 1)
- EPHX1 (epoxide hydrolase 1)
- ERBB4 (erb-b2 receptor tyrosine kinase 4)
- EXPH5 (exophilin 5)
- FGFR3 (fibroblast growth factor receptor 3)
- GNAI1 (G protein subunit alpha i1)
- GPM6A (glycoprotein M6A)
- GSE1 (Gse1 coiled-coil protein)
- H1-2 (H1.2 linker histone, cluster member)
- IDH2 (isocitrate dehydrogenase (NADP(+)) 2)
- IFITM1 (interferon induced transmembrane protein 1)
- IGFBP5 (insulin like growth factor binding protein 5)
- IGL (immunoglobulin lambda locus)
- JAG1 (jagged canonical Notch ligand 1)
- KCNJ2 (potassium inwardly rectifying channel subfamily J member 2)
- KCNS3 (potassium voltage-gated channel modifier subfamily S member 3)
- KLK11 (kallikrein related peptidase 11)
- LTBP1 (latent transforming growth factor beta binding protein 1)
- LUM (lumican)
- LYN (LYN proto-oncogene, Src family tyrosine kinase)
- MAN1A1 (mannosidase alpha class 1A member 1)
- MMP1 (matrix metallopeptidase 1)
- MMP9 (matrix metallopeptidase 9)
- MUC1 (mucin 1, cell surface associated)
- MXRA5 (matrix remodeling associated 5)
- NEBL (nebulette)
- NIBAN1 (niban apoptosis regulator 1)
- NLRP2 (NLR family pyrin domain containing 2)
- NMU (neuromedin U)
- NREP (neuronal regeneration related protein)
- OGT (O-linked N-acetylglucosamine (GlcNAc) transferase)
- PCSK6 (proprotein convertase subtilisin/kexin type 6)
- PRKAR2B (protein kinase cAMP-dependent type II regulatory subunit beta)
- PRSS12 (serine protease 12)
- PRTN3 (proteinase 3)
- PTGS2 (prostaglandin-endoperoxide synthase 2)
- REEP5 (receptor accessory protein 5)
- RGCC (regulator of cell cycle)
- S100A8 (S100 calcium binding protein A8)
- S100A9 (S100 calcium binding protein A9)
- SCD5 (stearoyl-CoA desaturase 5)
- SCNN1A (sodium channel epithelial 1 subunit alpha)
- SERPINF1 (serpin family F member 1)
- SST (somatostatin)
- STMN2 (stathmin 2)
- SULF1 (sulfatase 1)
- TLR3 (toll like receptor 3)
- TMSB15A (thymosin beta 15A)
- TPD52L1 (TPD52 like 1)
- TRHDE (thyrotropin releasing hormone degrading enzyme)
- TSPAN13 (tetraspanin 13)
- VSNL1 (visinin like 1)
- VTCN1 (V-set domain containing T cell activation inhibitor 1)
- WLS (Wnt ligand secretion mediator)

Decreased expression (94):
IRS2, FASTKD5, ADH5, ABL1, JMJD6, FOXO1, NFIL3, NET1, DNAJB1, DKK1, MT1F, FOSL1, VEZF1, LUC7L3, NFKBIA, CDKN1B, DLC1, PLCB4, HOMER1, GADD45B, CHORDC1, CSRP1, CRK, AURKA, NUP62,
TOB2, HSPH1, WDR82, TP53BP2, WEE1, EIF4B, IGF1R, DDX28, PACSIN2, PLK2, MYC, TSC22D2, PRKCA, FKBP11, HMOX1, ZBTB20, THAP11, KRT7, HSPA8, GLIPR1, DUSP1, CCNA2, KLF6, CDKN1A, SYNJ2,
ARID4B, BST2, TRIO, RYBP, CYTH1, CHIC2, KRT17, NRIP1, FBXO7, NR2F6, MRPS2, BIN1, BDH2, HOXA10, TGFBR2, AAK1, SMAD3, MT1X, SUV39H1, NXT1, FOXO3, MRPL15, IFRD2, CKLF, HSPA1A,
NDE1, GRWD1, BLCAP, CRY1, ZFP36L2, PDGFA, PIK3R1, GTSE1, CENPA, MARCKS, KIF14, MAP4K4, TIMM9, RPP38, CEBPB, PLK1, ADNP, CCR7, SNRPE
